Compound: tiaprofenic acid
Species: Homo sapiens
Database: DSigDB
Evidence: expression signature from Connectivity Map microarrays

Up in MCF7 cells (9):
CFDP1 GNL3L LOC613037 NPIPB11 NPIPB3 NPIPB4 NPIPB5 TRMT2B ZNF652

Down in PC3 cells (5):
ENO1, HIRA, PGK1, RAD23B, RCC1

Up in PC3 cells (3):
PDX1, POLH, APP
